Gene list: apigenin-3257
Species: Homo sapiens
Database: Harmonizome dataset CMAP Signatures of Differentially Expressed Genes for Small Molecules
Set type: small molecule perturbation
Association: gene-small molecule associations by differential expression of gene following small molecule perturbation
Measurement: gene expression by microarray

Increased expression (100):
ACTA2, AEN, AIM2, ALDH3B1, ALDH8A1, APOLD1, BAIAP3, BBS1, BMP15, CATSPERB, CBFA2T2, CCDC71, CCDC88C, CCN3, CCNT2, CD59, CD82, CDKL3, CDKN1A, CEL, CFAP68, CLBA1, CRY2, CSTF3, CYP27A1,
EGR1, EGR3, ELL, EPS8L2, FAS, FBXL8, FOSL1, FRZB, GABBR2, GLS, GPR87, GSK3A, GSTT4, H3C2, HBS1L, HOXD1, HPN, IDI2-AS1, JHY, KRT15, LIF, LOC157562, LRRC14, LRRC17, LTB4R,
LTBP2, MAP4, MDM2, MERTK, MGAM, MICOS10P1, MIEF1, N4BP2L2, NBL1, NGDN, NPR3, NRF1, PAQR6, PARVB, PIDD1, PLCD1, PNPLA6, POU2F2, RBM14, RGS5, RSL1D1, RYR2, SCAND2P, SEMA3B, SESN1,
SGSH, SLC30A1, SLC35E2A, SMIM7, SRGAP3, SUGP1, SYMPK, TESMIN, TMEM120B, TMEM63A, TRIM66, UBOX5, UCN, UGT2B28, UPK3A, UTP14A, UTP25, VAMP5, VIPR2, WDR1, ZBTB1, ZFP2, ZMAT3, ZNF862, ZRSR2P1

Decreased expression (99):
ABHD3 ADORA2B AMIGO2 ANKFY1 AOPEP AP5S1 ARHGAP5 ARMCX5 ARRB1 ATAD2B ATP11B ATP1B1 BBS7 BIK CARMIL1 CBR3 CCNE2 CDC73 CEBPA CHORDC1 CPAP CWF19L1 DENND1B DNAJC22 DNAJC24
DNMT3B DTWD1 E2F8 EAF2 EPHA4 FLVCR2 FOXD1 GABPA GCH1 GLI3 GNA12 GNE GPRC5C GTF2I HIVEP1 HSPA2 ID1 INPP5A KCNS3 KIF11 KIF16B KLF11 KRABD4 LINC00115 LMNB1
LOC730101 MAD1L1 MEPCE MSL1 MSX1 MTCL1 MTHFS MTR MYD88 NDC80 NEDD4 NUDT13 PAGR1 PAQR3 PDP1 PDZRN3 PHACTR4 PIP5K1C PLEKHO1 POLE2 PPP4R3B PPWD1 PRR3 RGS19 RPS6KA3
SEH1L SLC35A5 SLC6A14 SMAGP SMG9 SPC25 SPHK1 STXBP3 TPST1 TRAF5 TRMT11 TTC17 TXLNG VAV1 VAV3 WDR4 YARS2 ZCCHC10 ZCCHC2 ZIC1 ZNF33B ZNF573 ZNF586 ZNF652
